fulvestrant-310
Homo sapiens, Harmonizome dataset CMAP Signatures of Differentially Expressed Genes for Small Molecules

Set type: small molecule perturbation
Association: gene-small molecule associations by differential expression of gene following small molecule perturbation
Measurement: gene expression by microarray

Increased expression (100):
- ACAP2 (ArfGAP with coiled-coil, ankyrin repeat and PH domains 2)
- AGBL5 (AGBL carboxypeptidase 5)
- AMT (aminomethyltransferase)
- AQP3 (aquaporin 3 (Gill blood group))
- ARHGEF10L (Rho guanine nucleotide exchange factor 10 like)
- ARID4A (AT-rich interaction domain 4A)
- ARNT (aryl hydrocarbon receptor nuclear translocator)
- ARPC4 (actin related protein 2/3 complex subunit 4)
- ARVCF (ARVCF delta catenin family member)
- B4GALNT1 (beta-1,4-N-acetyl-galactosaminyltransferase 1)
- B4GALT1 (beta-1,4-galactosyltransferase 1)
- BTBD2 (BTB domain containing 2)
- BTN2A1 (butyrophilin subfamily 2 member A1)
- CACTIN (cactin, spliceosome C complex subunit)
- CALU (calumenin)
- CBX6 (chromobox 6)
- CD19 (CD19 molecule)
- CDK5RAP2 (CDK5 regulatory subunit associated protein 2)
- CHD3 (chromodomain helicase DNA binding protein 3)
- CLCN7 (Cl-/H+ antiporter 7)
- CORO1B (coronin 1B)
- CTAGE9 (CTAGE family member 9)
- CTDP1 (CTD phosphatase 1)
- CYP2B7P (cytochrome P450 family 2 subfamily B member 7, pseudogene)
- DAAM1 (dishevelled associated activator of morphogenesis 1)
- DDAH2 (DDAH family member 2, ADMA-independent)
- DND1 (DND microRNA-mediated repression inhibitor 1)
- DRP2 (dystrophin related protein 2)
- EFNA1 (ephrin A1)
- EFNB3 (ephrin B3)
- ELF4 (E74 like ETS transcription factor 4)
- EPS8L1 (EPS8 signaling adaptor L1)
- ERN2 (endoplasmic reticulum to nucleus signaling 2)
- EXOC3 (exocyst complex component 3)
- FKBP2 (FKBP prolyl isomerase 2)
- FOXC1 (forkhead box C1)
- FOXO1 (forkhead box O1)
- FOXRED2 (FAD dependent oxidoreductase domain containing 2)
- GMEB1 (glucocorticoid modulatory element binding protein 1)
- GPR3 (G protein-coupled receptor 3)
- GSK3A (glycogen synthase kinase 3 alpha)
- H3C8 (H3 clustered histone 8)
- HAND1 (heart and neural crest derivatives expressed 1)
- HLA-E (major histocompatibility complex, class I, E)
- HOXB7 (homeobox B7)
- ID3 (inhibitor of DNA binding 3)
- ITGA5 (integrin subunit alpha 5)
- JOSD1 (Josephin domain containing 1)
- KHK (ketohexokinase)
- KIF18A (kinesin family member 18A)
- LMF2 (lipase maturation factor 2)
- LSM12 (LSM12 homolog)
- MAP2K2 (mitogen-activated protein kinase kinase 2)
- MEAK7 (MTOR associated protein MEAK7)
- MMACHC (metabolism of cobalamin associated C)
- MPPE1 (metallophosphoesterase 1)
- MT1HL1 (metallothionein 1H like 1)
- MVK (mevalonate kinase)
- NDUFA7 (NADH:ubiquinone oxidoreductase subunit A7)
- NELFE (negative elongation factor complex member E)
- NOC4L (nucleolar complex associated 4 homolog)
- OSGEPL1 (O-sialoglycoprotein endopeptidase like 1)
- PARVA (parvin alpha)
- PDXK (pyridoxal kinase)
- PLCD1 (phospholipase C delta 1)
- PLGRKT (plasminogen receptor with a C-terminal lysine)
- POLD4 (DNA polymerase delta 4, accessory subunit)
- PRKCA (protein kinase C alpha)
- PRKCD (protein kinase C delta)
- PSMB10 (proteasome 20S subunit beta 10)
- PTGDS (prostaglandin D2 synthase)
- RIPOR1 (RHO family interacting cell polarization regulator 1)
- RNF220 (ring finger protein 220)
- RPS11 (ribosomal protein S11)
- RRAS (RAS related)
- RUNDC3A (RUN domain containing 3A)
- SCAMP4 (secretory carrier membrane protein 4)
- SEC24A (SEC24 homolog A, COPII component)
- SERINC5 (serine incorporator 5)
- SHFL (shiftless antiviral inhibitor of ribosomal frameshifting)
- SIL1 (SIL1 nucleotide exchange factor)
- SMARCC2 (SWI/SNF related BAF chromatin remodeling complex subunit C2)
- SPN (sialophorin)
- SQOR (sulfide quinone oxidoreductase)
- STX5 (syntaxin 5)
- TAOK3 (TAO kinase 3)
- TBPL1 (TATA-box binding protein like 1)
- TIMM44 (translocase of inner mitochondrial membrane 44)
- TJP2 (tight junction protein 2)
- TNFAIP1 (TNF alpha induced protein 1)
- TPT1 (tumor protein, translationally-controlled 1)
- TRAF2 (TNF receptor associated factor 2)
- TRAF6 (TNF receptor associated factor 6)
- VIPR1 (vasoactive intestinal peptide receptor 1)
- WASHC3 (WASH complex subunit 3)
- WDR13 (WD repeat domain 13)
- WWTR1 (WW domain containing transcription regulator 1)
- ZBTB40 (zinc finger and BTB domain containing 40)
- ZC3H7B (zinc finger CCCH-type containing 7B)
- ZNF580 (zinc finger protein 580)

Decreased expression (97):
- MPP3 (MAGUK p55 scaffold protein 3)
- CD5 (CD5 molecule)
- FAM184A (family with sequence similarity 184 member A)
- FCGR3B (Fc gamma receptor IIIb)
- MAPK3 (mitogen-activated protein kinase 3)
- CLCA1 (chloride channel accessory 1)
- CLBA1 (clathrin binding box of aftiphilin containing 1)
- TULP4 (TUB like protein 4)
- OLFML1 (olfactomedin like 1)
- KIR2DL3 (killer cell immunoglobulin like receptor, two Ig domains and long cytoplasmic tail 3)
- ASB13 (ankyrin repeat and SOCS box containing 13)
- TAF15 (TATA-box binding protein associated factor 15)
- HCG9 (HLA complex group 9)
- DMBT1 (deleted in malignant brain tumors 1)
- WNT2 (Wnt family member 2)
- BNC1 (basonuclin zinc finger protein 1)
- PAQR4 (progestin and adipoQ receptor family member 4)
- DHRS9 (dehydrogenase/reductase 9)
- BNC2 (basonuclin zinc finger protein 2)
- VPS33A (VPS33A core subunit of CORVET and HOPS complexes)
- SLC13A4 (solute carrier family 13 member 4)
- HDAC7 (histone deacetylase 7)
- HS3ST2 (heparan sulfate-glucosamine 3-sulfotransferase 2)
- TSHB (thyroid stimulating hormone subunit beta)
- CCR4 (C-C motif chemokine receptor 4)
- TANC2 (tetratricopeptide repeat, ankyrin repeat and coiled-coil containing 2)
- SAG (S-antigen visual arrestin)
- CD82 (CD82 molecule)
- XRCC3 (X-ray repair cross complementing 3)
- ZNF394 (zinc finger protein 394)
- DUSP13B (dual specificity phosphatase 13B)
- POP1 (POP1 ribonuclease P/MRP subunit)
- CLCN6 (Cl-/H+ antiporter 6)
- ANKRA2 (ankyrin repeat family A member 2)
- NEUROD2 (neuronal differentiation 2)
- FAM153A (family with sequence similarity 153 member A)
- KRT1 (keratin 1)
- STAT5A (signal transducer and activator of transcription 5A)
- SLC29A2 (solute carrier family 29 member 2)
- METTL2B (methyltransferase 2B, tRNA N3-cytidine)
- ELP6 (elongator acetyltransferase complex subunit 6)
- LRRC20 (leucine rich repeat containing 20)
- DISC1 (DISC1 scaffold protein)
- WRN (WRN RecQ like helicase)
- C1orf105 (chromosome 1 open reading frame 105)
- SLC66A2 (solute carrier family 66 member 2)
- FRAS1 (Fraser extracellular matrix complex subunit 1)
- WDR3 (WD repeat domain 3)
- TGM5 (transglutaminase 5)
- MYOC (myocilin)
- DTL (denticleless E3 ubiquitin protein ligase adapter)
- SPRR1B (small proline rich protein 1B)
- NPY1R (neuropeptide Y receptor Y1)
- C6 (complement C6)
- CXCL9 (C-X-C motif chemokine ligand 9)
- CLEC1A (C-type lectin domain family 1 member A)
- ADGRA3 (adhesion G protein-coupled receptor A3)
- EGR3 (early growth response 3)
- CCNP (cyclin P)
- P3H4 (prolyl 3-hydroxylase family member 4 (inactive))
- RPS6KA1 (ribosomal protein S6 kinase A1)
- CNTN1 (contactin 1)
- P2RX5 (purinergic receptor P2X 5)
- SLC7A5 (solute carrier family 7 member 5)
- ZNF528 (zinc finger protein 528)
- POU3F3 (POU class 3 homeobox 3)
- PRKCE (protein kinase C epsilon)
- CRYAA (crystallin alpha A)
- MED31 (mediator complex subunit 31)
- CD83 (CD83 molecule)
- DCLRE1A (DNA cross-link repair 1A)
- CAV3 (caveolin 3)
- DOK5 (docking protein 5)
- ODF2 (outer dense fiber of sperm tails 2)
- EVX1 (even-skipped homeobox 1)
- PWP2 (PWP2 small subunit processome component)
- BPHL (biphenyl hydrolase like)
- MAMLD1 (mastermind like domain containing 1)
- GAB2 (GRB2 associated binding protein 2)
- LCN2 (lipocalin 2)
- MLN (motilin)
- KBTBD4 (kelch repeat and BTB domain containing 4)
- HSD17B3 (hydroxysteroid 17-beta dehydrogenase 3)
- SLC38A3 (solute carrier family 38 member 3)
- CTNNBIP1 (catenin beta interacting protein 1)
- NCAPH (non-SMC condensin I complex subunit H)
- PHOX2B (paired like homeobox 2B)
- SUSD4 (sushi domain containing 4)
- PRKAB2 (protein kinase AMP-activated non-catalytic subunit beta 2)
- ARHGDIG (Rho GDP dissociation inhibitor gamma)
- AGRP (agouti related neuropeptide)
- GSTP1 (glutathione S-transferase pi 1)
- IL22 (interleukin 22)
- NDST2 (N-deacetylase and N-sulfotransferase 2)
- KIR2DL5A (killer cell immunoglobulin like receptor, two Ig domains and long cytoplasmic tail 5A)
- NPY5R (neuropeptide Y receptor Y5)
- RBP1 (retinol binding protein 1)
